Organism: Homo sapiens
Source: BioGRID ORCS
Library: H1 CRISPRi (Horlbeck, 2016) (CRISPRi, inhibition, dCas9-BFP-KRAB)
Format: Pool, positive and negative selection
Genes scored: 2555
Analysis: MAGeCK-iNC
Hit criterion: Score.1 (MaGeCK Score) < 0.0 AND Score.2 (p-Value) < 0.05 OR Score.1 (MaGeCK Score) > 0.0 AND Score.2 (p-Value) < 0.05
Study: Tian (2021)

Hits (362):
AARS1, RAB7A, LRP1, CAMLG, FARSB, LSS, ERBB2, CALR, GLTP, HMGCR, SPTLC2, PPP1R8, PPIH, SOD1, RABGGTB, GET3, EGFR, VARS1, PIKFYVE, LSM6, PIK3CA, HARS1, TRRAP, MAST4, CCT3,
TRAPPC5, XYLB, PPP1R10, TRAPPC3, RPS6KA1, HGS, RABGGTA, DLD, EGLN1, NDUFC1, QPRT, KCNA1, MBL2, TARS2, HTR2B, KCNJ11, PIK3C2B, PTK2B, ADCK5, GABRA6, AZIN2, MARK2, NDUFA8, KCNK1, UQCRB,
HSD17B10, AKT2, PI4KB, PLPP1, PPM1D, DRD4, SLK, NME5, BGLAP, ARL1, BACE1, SCN4A, MAK, AMN, EPHA10, CHEK1, SIK1, NDUFB6, MVK, CASR, CDK2, MYLK3, PPP1R2, PRKRA, GABRP,
ACOT13, NME7, KCNJ12, HACD2, LTF, SRR, PPP1R26, AVPR2, STK32C, CTDP1, SMG1, TK1, RXRB, PPP1R16B, PPP4C, CHRND, AURKAIP1, SRPK1, ZC3HC1, CPA1, CD1A, NGF, PPEF2, HEXB, FGF4,
TPTE, PTPN21, C1QC, IMPA1, NAGS, MAP3K15, UQCRQ, HMGCS1, CDKL2, SEC14L2, DUSP13B, NDUFA11, HTR6, GABRG1, PAM, EGLN3, GALNT1, DGKA, VDAC2, TNS2, PDE1B, PVALB, VWF, NISCH, SLC25A10,
CNR1, LRRK1, CD3D, RPS6KA6, PPP1R3C, TUBB, MAP1A, PXK, SLC1A5, CACNB1, SNU13, CHEK2, CLK3, LYN, ABO, PDHB, PPP1R12B, PTPRE, SLC6A2, GFUS, GABRA5, ETNK2, EPHA6, S100P, AK5,
OXTR, HSD17B6, INPP5D, SRMS, SLC25A2, ATR, CTNS, PIP4K2B, TF, G6PC3, SGK2, HIBADH, SLC38A3, GNMT, HMOX2, CDK5R2, LY96, GK5, CHRNA4, MAP3K3, SGK1, STK32B, MAP3K1, GSR, NTRK2,
SLC25A12, F2, NDUFS6, JAK3, NEK9, TRPM7, RCVRN, GLYATL1, PPFIA2, CALY, MAPK3, PURA, GLUD1, ARL5B, BEGAIN, RPS6KA2, CYP4A11, PIK3R2, GRIK3, NDUFC2, KLK1, TAOK1, OXT, ADRA1B, GPX1,
ARF6, PRKAB1, UBC, TAF1L, BRSK1, CCR5, SLC29A1, ROR1, PTDSS1, DGKI, MARCKS, ALLC, GSK3B, DUSP10, MAGI3, DGKB, HBB, RBKS, KCNQ3, EPM2A, SLC25A13, PACSIN2, DYRK3, C1QA, UQCRC1,
STMN4, PGGT1B, MINK1, MCCC1, CPE, ATP8A1, PISD, CSNK2A2, AMY2A, ACY3, PIK3R4, DCLK1, CYB5R1, PTPN13, CPO, SPIRE2, CDKN2C, GSTA4, GGPS1, DGUOK, BTK, SLC6A8, GRIN3B, FXYD2, LCN2,
PREP, OGFOD2, PTGFR, IL3RA, CA5B, CD86, PPP1R3E, PFN2, SBF1, GPX2, ADRB3, NQO2, GNAT1, CDK10, PTP4A3, STK3, YARS2, HIPK3, MAP3K10, MMP25, CRH, MAP3K11, AKAP1, KCNH2, ENPP2,
MAP3K8, NAGK, SLC12A4, PADI2, SHPK, EPHB4, CDK20, MAPK11, DGKK, KCNN3, PIK3CG, PPIC, INPP5E, TSKS, KCNMB3, STK4, CAMK1G, PRODH, PPP2R5C, PPP1R37, CMPK1, PPP1CA, CDC42BPG, PTPN18, SNAP23,
ARPC5, VRK2, GKAP1, C1S, CALM3, MET, ALPI, SIGLEC7, DHRS4L1, ACP4, CHRNA7, PPM1F, NDUFAB1, STK26, MAN2A1, MYO3A, TRIM24, ESD, PRKCD, S100A4, LRAT, SULT2A1, WARS2, CAMKV, ULK1,
ST14, PPFIA3, MMP24, GABBR1, GABRA2, PROC, STK38L, FER, FCSK, SLC25A22, LATS2, CSNK1A1, MGST1, VRK3, CKMT1B, GSTO2, MAPK8IP1, SFTPD, SLC12A7, DHPS, PANK1, SSB, LHCGR, GFER, PFKFB4,
OXCT1, PPFIA1, GAK, STK38, ATP6V1B2, TRIM33, NID1, PRAG1, ATP6V1A, NEDD8-MDP1, BRD2, ATP6V1C1

Screen: Increased/decreased protein binding in Calu-3, Transferrin receptor (TFRC/CD71) 10.0 nM
To show the specificity of the Spike-RBD CRISPRi screen, a parallel screen was run with an antibody agains the  transferrin receptor (TFRC/CD71) to control for factors that generally affect protein trafficking or protein binding to the cell surface.  Genes were knocked down by CRISPRi and those that decreased (negative score) or increased (positive score) TFRC levels were identified, including RAB7A which is essential for trafficking of TFRC to the cell surface.
Cells: Calu-3 (Lung Adenocarcinoma Cell Line)
Setup: Transferrin receptor (TFRC/CD71) exposure, Transferrin receptor (TFRC/CD71) 10.0 nM
Phenotype: protein binding
